CPC006 RKO 6H-vorinostat-10.0
Homo sapiens, Enrichr library LINCS L1000 Chem Pert

Set type: genes differentially expressed after treatment with a drug or compound
Resource: https://clue.io/

Up-regulated or higher (139):
- ABCG1 (ATP binding cassette subfamily G member 1)
- ACKR4 (atypical chemokine receptor 4)
- ADCK2 (aarF domain containing kinase 2)
- ADGRE5 (adhesion G protein-coupled receptor E5)
- AHCYL2 (adenosylhomocysteinase like 2)
- AKR1C3 (aldo-keto reductase family 1 member C3)
- ALAD (aminolevulinate dehydratase)
- ALDH4A1 (aldehyde dehydrogenase 4 family member A1)
- ALDH7A1 (aldehyde dehydrogenase 7 family member A1)
- ANKRA2 (ankyrin repeat family A member 2)
- AP3S2 (adaptor related protein complex 3 subunit sigma 2)
- APBA1 (amyloid beta precursor protein binding family A member 1)
- APMAP (adipocyte plasma membrane associated protein)
- APPBP2 (amyloid beta precursor protein binding protein 2)
- AQP1 (aquaporin 1 (Colton blood group))
- ARF3 (ARF GTPase 3)
- ARFRP1 (ARF related protein 1)
- ARHGAP11A (Rho GTPase activating protein 11A)
- ARHGAP28 (Rho GTPase activating protein 28)
- ARHGEF18 (Rho/Rac guanine nucleotide exchange factor 18)
- ARIH1 (ariadne RBR E3 ubiquitin protein ligase 1)
- ARL4C (ARF like GTPase 4C)
- ARMC1 (armadillo repeat containing 1)
- ARSD (arylsulfatase D)
- ASIP (agouti signaling protein)
- ATP8B2 (ATPase phospholipid transporting 8B2)
- BAD (BCL2 associated agonist of cell death)
- BBIP1 (BBSome interacting protein 1)
- BMP15 (bone morphogenetic protein 15)
- BNIP3 (BCL2 interacting protein 3)
- BRD3OS (BRD3 opposite strand)
- BRD4 (bromodomain containing 4)
- BRIP1 (BRCA1 interacting DNA helicase 1)
- C11orf71 (chromosome 11 open reading frame 71)
- C1orf35 (chromosome 1 open reading frame 35)
- C2CD2L (C2CD2 like)
- C3orf36 (chromosome 3 putative open reading frame 36)
- C6orf62 (chromosome 6 open reading frame 62)
- C9ORF38
- CA5BP1 (carbonic anhydrase 5B pseudogene 1)
- CAB39 (calcium binding protein 39)
- CALCRL (calcitonin receptor like receptor)
- CAPRIN1 (cell cycle associated protein 1)
- CARMIL1 (capping protein regulator and myosin 1 linker 1)
- CCDC59 (coiled-coil domain containing 59)
- CCNA1 (cyclin A1)
- CCNB1 (cyclin B1)
- CCND3 (cyclin D3)
- CCR1 (C-C motif chemokine receptor 1)
- CCT8L2 (chaperonin containing TCP1 subunit 8 like 2)
- CD1A (CD1a molecule)
- CD1B (CD1b molecule)
- CD36 (CD36 molecule (CD36 blood group))
- CD8B (CD8 subunit beta)
- CDC14B (cell division cycle 14B)
- CDC20 (cell division cycle 20)
- CDKN2A (cyclin dependent kinase inhibitor 2A)
- CEP85 (centrosomal protein 85)
- CHRNG (cholinergic receptor nicotinic gamma subunit)
- CLDN15 (claudin 15)
- CNNM3 (cyclin and CBS domain divalent metal cation transport mediator 3)
- CNOT6 (CCR4-NOT transcription complex subunit 6)
- COPS7B (COP9 signalosome subunit 7B)
- COPS8 (COP9 signalosome subunit 8)
- CPS1 (carbamoyl-phosphate synthase 1)
- CPS1-IT1 (CPS1 intronic transcript 1)
- CTSZ (cathepsin Z)
- CTTN (cortactin)
- CUL4A (cullin 4A)
- CUL4B (cullin 4B)
- CYLD (CYLD lysine 63 deubiquitinase)
- CYP2A7 (cytochrome P450 family 2 subfamily A member 7)
- CYP51A1 (cytochrome P450 family 51 subfamily A member 1)
- DCSTAMP (dendrocyte expressed seven transmembrane protein)
- DKK3 (dickkopf Wnt signaling pathway inhibitor 3)
- DNAH3 (dynein axonemal heavy chain 3)
- DNAJB1 (DnaJ heat shock protein family (Hsp40) member B1)
- DNASE1L3 (deoxyribonuclease 1L3)
- DPT (dermatopontin)
- DR1 (down-regulator of transcription 1)
- DRD1 (dopamine receptor D1)
- DST (dystonin)
- DUSP22 (dual specificity phosphatase 22)
- EDNRA (endothelin receptor type A)
- EEF1A1 (eukaryotic translation elongation factor 1 alpha 1)
- EHD4 (EH domain containing 4)
- ELK1 (ETS transcription factor ELK1)
- ERBB3 (erb-b2 receptor tyrosine kinase 3)
- ETF1 (eukaryotic translation termination factor 1)
- F7 (coagulation factor VII)
- FAM182B (family with sequence similarity 182 member B)
- FAM53C (family with sequence similarity 53 member C)
- FGFR4 (fibroblast growth factor receptor 4)
- FRMPD1 (FERM and PDZ domain containing 1)
- FUT1 (fucosyltransferase 1 (H blood group))
- FXR1 (FMR1 autosomal homolog 1)
- GABBR1 (gamma-aminobutyric acid type B receptor subunit 1)
- GADD45A (growth arrest and DNA damage inducible alpha)
- GATA3 (GATA binding protein 3)
- GHR (growth hormone receptor)
- GNAS (GNAS complex locus)
- GRK6 (G protein-coupled receptor kinase 6)
- GRM1 (glutamate metabotropic receptor 1)
- H2AX (H2A.X variant histone)
- IFT74 (intraflagellar transport 74)
- IL13RA1 (interleukin 13 receptor subunit alpha 1)
- IQGAP1 (IQ motif containing GTPase activating protein 1)
- ITGA10 (integrin subunit alpha 10)
- KIR3DL1 (killer cell immunoglobulin like receptor, three Ig domains and long cytoplasmic tail 1)
- KIRREL1 (kirre like nephrin family adhesion molecule 1)
- LOC220594
- MAGI1 (membrane associated guanylate kinase, WW and PDZ domain containing 1)
- MAP3K4 (mitogen-activated protein kinase kinase kinase 4)
- MAP7 (microtubule associated protein 7)
- MARS1 (methionyl-tRNA synthetase 1)
- MINDY1 (MINDY lysine 48 deubiquitinase 1)
- MMP1 (matrix metallopeptidase 1)
- MYO10 (myosin X)
- NEUROG3 (neurogenin 3)
- NPEPL1 (aminopeptidase like 1)
- NR0B1 (nuclear receptor subfamily 0 group B member 1)
- NR0B2 (nuclear receptor subfamily 0 group B member 2)
- NR4A3 (nuclear receptor subfamily 4 group A member 3)
- NT5C (5', 3'-nucleotidase, cytosolic)
- P2RY2 (purinergic receptor P2Y2)
- PLEKHM1 (pleckstrin homology and RUN domain containing M1)
- PRCP (prolylcarboxypeptidase)
- PROS1 (protein S)
- PRR16 (proline rich 16)
- PSEN1 (presenilin 1)
- PTK2B (protein tyrosine kinase 2 beta)
- PTMA (prothymosin alpha)
- REEP4 (receptor accessory protein 4)
- SLC14A2 (solute carrier family 14 member 2)
- TMEM106C (transmembrane protein 106C)
- VCAM1 (vascular cell adhesion molecule 1)
- WWC2 (WW and C2 domain containing 2)
- ZNF862 (zinc finger protein 862)
- ZNF91 (zinc finger protein 91)

Down-regulated or lower (101):
JPT2, DMP1, DDX3X, SLC27A3, ALMS1, PRDX6, CDX1, ZNF839, GNA15, DCLK2, PRB1, CDC14A, AGL, NIPSNAP1, UBE2L6, SPTAN1, PPP2R3C, H3C8, HBB, BTF3P11, ZSCAN12, ATRAID, PLEKHH3, AKR7A3, FAM149B1,
BAG3, HFE, ZRSR2, ZNF93, ADRB2, ZNHIT1, RFX5, AGER, ALX3, DNAH17, APOB, AHSP, CDK5RAP3, BCL10, CACNA1C, EPHA3, PUM2, CRBN, VPS72, ADCYAP1, DNAJC4, BIRC5, CGGBP1, RENBP, DMAC2L,
CREB1, GAA, IARS2, NAP1L1, HRC, CROCC, METRN, PCMT1, RAE1, HHEX, CDC25B, FAM163A, NMT1, AIMP2, CRYZ, APEH, BEX4, AURKA, GPAA1, HNRNPH2, AKR1C1, HSPA8, EHD1, ZYX, CENPM,
HAX1, RAB3GAP1, HTRA1, HEMK1, EVI2B, BTBD8, ZNRF4, DCAF6, SGF29, ZPBP, CCL5, ARHGAP25, GRID2, GPATCH1, JMJD6, DICER1, FHL2, TUBB6, C2CD2, DOCK9, ADAMTS9, ZZEF1, ASGR1, ZSCAN16, FN1,
BCKDK
